# AF-20-MK39_0.1uM

Organism: Homo sapiens
Source: Harmonizome dataset NIBR DRUG-seq U2OS MoA Box Gene Expression Profiles
Set type: drug perturbation
Association: gene-drug perturbation associations by differential expression of gene following drug perturbation
Measurement: gene expression by RNA-seq

Dose=0.1uM, Gabapentin, Calcium Channels (Voltage-Gated) alpha2/delta-2 Subunit Ligands;Calcium Channels (Voltage-Gated) alpha2/delta-1 Subunit Ligands targeting CACNA1D, CACNA2D1, CACNA2D2, CACNA2D3 (Novartis, 3446)

Increased expression (4):
- C6orf58 (chromosome 6 open reading frame 58)
- PHPT1 (phosphohistidine phosphatase 1)
- PPP4C (protein phosphatase 4 catalytic subunit)
- SEMA4A (semaphorin 4A)

Decreased expression (1):
CHSY1

Link: https://pubchem.ncbi.nlm.nih.gov/compound/3446
